# CPC016 SKB 24H-strophantine octahydrate-10.0

Organism: Homo sapiens
Source: Enrichr library LINCS L1000 Chem Pert
Set type: genes differentially expressed after treatment with a drug or compound
Resource: https://clue.io/

Up-regulated or higher (182):
A2M, A4GALT, ABCA5, ABCF2, ACRV1, ACVRL1, ADAMTS7, ADIPOR1, AIPL1, AK2, ALDH3A1, ANGPTL2, ANKRD36BP2, ANXA11, AOC4P, AP1S1, AP2S1, APMAP, APOO, AQP1, ARG2, ARHGAP28, ARHGDIA, ARL4D, ARSL,
ATG4B, ATP2A3, ATP5F1D, ATP5PF, ATXN2L, AURKA, B3GALT2, BAG4, BBX, BRCA2, BTN2A2, C11orf71, CA6, CACNA1B, CACNA1D, CACNA1G, CARD14, CARMIL1, CASP10, CASP6, CBX3, CCDC59, CCL25, CCND2, CD59,
CD6, CD8B, CDC14B, CDC25B, CDK4, CEP104, CHMP6, CISD1, CLN5, COG5, COL4A6, COL5A3, COL6A3, CPS1, CRKL, CS, CSAD, CSNK2A1, CUL4A, CUL4B, CYP2R1, DBI, DCAF11, DCN, DDX4,
DIPK2B, DKK3, DNAJC24, DPT, DRAM1, DSN1, DTNB, DYSF, EDA2R, EDEM3, EGF, EI24, EIF4EBP1, ELAVL1, ELF5, ENPP1, ERAP1, ERBB3, EXOC3, FBXO24, FGA, FKBP1A, FN1, FSCN1, GALNT7,
GOLGA1, GPKOW, GTSE1, H2BC4, HCG4B, HTATSF1, HUNK, HUS1, INKA2, ITGB5, ITGB6, KAT7, KCNK1, KCNMA1, KCNS3, KERA, KHDRBS3, KIF18B, KLHL26, LAMB4, LARP7, LIMCH1, LMCD1, LY75, MACF1,
MAP3K7, MAU2, MBNL1, MLNR, MRPS2, MYCBP, NFE2L2, NIPSNAP2, NNT, NOS3, NREP, OAT, ODR4, OR10H2, OTOF, P4HA2, P4HTM, PKLR, PLSCR2, PLXDC1, PLXNA1, PODXL, PRCP, PRY, PSORS1C2,
PTK2B, RAD50, RFX1, RHOV, RNASEH2A, RPL18, RPL31, SERPINA6, SLC22A1, SLC29A1, SLC35A1, SLC38A7, SLC3A2, SOX11, SYT5, TAF1A, TIMP2, TJP1, TMEM255A, TMEM97, TNPO2, TOMM70, VWA7, WNT7A, WSB2,
WWC2, XPO7, ZC3H7B, ZNF329, ZNF91, ZSCAN12, ZSCAN16

Down-regulated or lower (188):
BEGAIN NSUN7 ARNT2 PIN1 CDC16 CNOT4 AP3D1 TOP2A PMM2 ADM HSD17B11 CREM DIRAS3 TBL1Y OTUB1 ASAP3 GFI1 TMED10 DAB2 NRXN2 DAPK1 HMOX2 DTX2 HLA-DQB2 BICRAL
IDH1 CEACAM6 TM4SF5 CEACAM5 ARFGAP1 FBXO11 PLK1 CCDC40 EIF3M NCKAP1 AP5Z1 ITGB4 PRPF40A DYNC2LI1 FRMPD4 ATRAID DDR1 ATP6V0A1 KLK2 KDELR3 CRYGA IL27RA DNAJC22 DLEC1 RRP8
H3C3 ALG6 DCC KCNH6 CTSS H2BC8 SYNRG EMP1 NUP62 ECHDC2 DBP KDSR NOSIP SNHG20 TSC22D3 PPFIBP2 APRT ARMC9 NUP133 CETN3 SHB EPOR CDH6 DHX29 KIAA0753
CD84 DCAF6 ISG20 IFNW1 COCH CYP1A1 PWP1 ASAH1 GCH1 FIS1 CHRNG CFAP68 H2AC15 MPC1 TCF3 FLT1 ATXN2 CDKL3 FZD9 PIGH AURKA FXR1 IPO9 BCLAF1 TCERG1
IGFBP3 ERBB2 GDF11 CSPG4 CEBPD IL17RC RAB15 PSME4 IL22RA1 FAM53B ANGEL2 CNOT8 IFI44L KIT CFI KIF3B RADX NRIP1 ANK2 ID4 PPIA COX5A CSNK2A1 KDM6A SOCS2
JMJD7 PPP1R3A PRMT2IP AMD1 CNPY4 EVA1B ATG4A GJB3 OXSM PYCR3 NUCB2 EHD3 VIPAS39 EFNA4 ARHGAP15 IDH2 FN1 FLJ21369 ZMYM2 FZD4 ADGRD2 CEBPA DCTN1 SRC CALCRL
WIPI1 KIR2DL2 CACNA1A P2RY2 CNGB1 FDX1 CORO1A ABHD6 LINC00574 EML3 FBXL5 FAM222B PRR5 NUP98 HLA-DRB6 GABPB1-IT1 ACOX1 BRD4 CRYGB SKP1 CHIC2 CD27 GDPD5 DUSP22 CALM1
ADO CCDC25 TAF2 IL6ST CYLD MACF1 EMC9 FMO6P IFT122 CD55 CD4 TLK1 RAP1GAP
